7d AZP
Rattus norvegicus, Enrichr library TG GATES 2020

Set type: genes differentially expressed in rat or human cells and tissues after a compound
Resource: https://toxico.nibiohn.go.jp/english/

Genes (237):
Abca8, Abcb10, Acer2, Acot2, Acox2, Acsm3, Adh4, Adipor2, Adss1, Aff4, Akr1c8, Akt2, Aldh1a1, Ap1s3, Apoa4, Arhgap11a, Arrdc3, Aspa, Aspm, Tat, Atp8b1, Atxn7l1, Aurka, Aurkb, Bcor,
Bpgm, Bub1, C10h5orf15, C2h4orf33, Casp4, Ccdc125, Ccna2, Ccnb1, Ccnb2, Ccnc, Cct8, Cd63, Cdc20, Cdc50b, Cdca3, Cdca5l1, Cdk2ap2, Cdkn3, Cenpf, Cenpk, Cfd, Chd1l, Chn2, Cidea, Cklf,
Clec14a, Crls1, Cry1, Crybg2, Csad, Ctps1, Cyp17a1, Cyp1a1, Cyp4a8, Cyp7a1, Dab1, Dapk1, Decr1, Depdc1, Dhrs7, Dlgap5, Ect2, Efna5, Lbp, Eif2b5, Elovl6, Enpp5, Epcam, Esco2, Fads3,
Fam149a, Fam89a, Fastkd5, Fgf21, Foxa3, Foxo3, Frat2, Gas5, Gbgt1, Gclc, Glyatl2, GM14744, GM4961, Gpam, Gpcpd1, Gpr146, Grb7, Gstm3, Hbb-b1, Herc1, Hmgn2, Hmmr, Hnrnpa2b1, Hspa4l, Hspb8,
Hsph1, Hykk, Hyls1, Hyou1, Id2, Igll2, Igtp, Il33, Iqgap3, Irf2bpl, Kctd6, Kif11, Kif20a, Kif20b, Kif22, Klf15, Klf3, Klf9, Knstrn, Krt10, L3hypdh, Cdk1, Lgals2, LOC100912151, LOC100912167,
LOC134484068, Lox, Lpin1, Ltc4s, Lurap1l, Mcf2l, Mcm4, Mcm6, Miox, Mki67, Mlc1, Mtmr12, Nab1, NAT8F6, Nde1, Nfil3, Nim1k, Noct, Nucb2, Nuf2, Nupr1, Nusap1, Osbpl11, Osgin1, P2ry2,
Pa2g4, Papss2, Paqr9, Parp14, Pbk, Pclaf, Pde4b, Pdgfrb, Pdia4, Pdzrn3, Pggt1b, Pip4p2, Plaa, Plaat3, Plk4, Ppm1k, Prc1, Prim1, Prox1, Psmc6, Ptgis, Pttg1, Pum1, Rab30, Racgap1,
Rbl1, Rbp7, Rdh5, Retreg1, RGD1559600, RT1-Ba, S100a9, Sack1d, Sbspon, Scaf11, Scd, Scn1b, Sec14l2, Serf1, Sgk1, Sh3bp5, Shcbp1, Ska1, Skil, Slc22a23, Slc22a4, Slc25a25, Slc35b4, Slc38a3, Slc39a10,
Slc6a6, Slco1a6, Slco1b2, Sltm, Smc2, Smc4, Spc24, Spc25, Spink1, Spmip11, Srd5a1, Sri, Stac3, Stambpl1, Sybu, Tacc3, Tcf19, Tle1, Tom1l2, Top2a, Tor3a, Trim59, Tsc22d1, Ttk, Tubb5,
Tubb6, Ube2c, Ube2n, Ube2t, Ugt2b1, Ugt2b34l1, Wsb1, Xiap, Xpnpep2, Zfp266, Zfp518a, Zfp618
